Set: ETC-206_AsPC-1
Species: Homo sapiens
Database: Harmonizome dataset Tahoe Therapeutics Tahoe 100M Perturbation Atlas
Description: ETC-206 perturbation in AsPC-1 cell line (Tahoe Therapeutics)
Set type: drug perturbation
Association: gene-drug perturbation associations by differential expression of gene following drug perturbation
Measurement: gene expression by RNA-seq

Increased expression (100):
ITGA2 EGFR EFNA5 MAP4K4 DOCK5 SACK1A IGFBP3 ZSWIM6 ASAP2 FLNB MCL1 AHNAK EXT1 RASAL2 GREB1L HERC4 ABTB3 APLP2 MPRIP THSD4 HIVEP2 HMGA2 LAMC2 ETS1 ITPRID2
SAMD4A AKAP13 TXNRD1 PDLIM5 ATP2B1 TGM2 ASAP1 PIP4K2A GBE1 PLEC TRIP12 PMM2 BMP6 SVIL TXNIP SEPTIN9 PITPNC1 ATP2B4 SMAD3 GULP1 SGMS2 MYH9 SRRM2 HSPA8 DIAPH1
PPARD SP100 PALM2AKAP2 BCL2L1 LAMB3 LRRFIP1 UBE2H OSMR BNIP3L TPM3 ERRFI1 GOLGB1 MMP1 CEACAM1 KLF5 CFLAR RAPH1 DDX60L CHST11 INTS6 MACF1 DSPP ARHGAP42 FBXO11 RUNX1
NIBAN2 ASPH HDAC9 TLN1 AKAP12 RABGEF1 RALY SLC35F3 SEPTIN10 MSN FMNL2 CALM2 CORO1C FBXW7 ITPR3 ABL2 USP34 TRRAP LAMA4 LARP4B STAT1 KLK10 BCAR3 NFE2L2 ACTN4

Decreased expression (100):
BAIAP2L1, PTMA, TMSB10, GAPDH, HMGA1, ERO1A, TPT1, S100A10, EPS8, HSP90B1, LMTK2, ARPC1A, ESYT2, NDRG1, ZNF292, SLMAP, TAX1BP1, RPL35A, ARL6IP1, CD55, SPAG9, PABPC1, VIM, HSPA5, UBA6,
S100A6, FTL, TRA2A, TSC22D2, RBM39, ADAM9, KDM3A, VEZT, RICTOR, RBPJ, WSB1, FGD4, RAB1A, ITGA6, FAM107B, YWHAZ, RPS6, BHLHE40, SQSTM1, S100A4, PPP2R2A, MXD1, RIOK3, OGA, EPCAM,
FAM13A, PERP, RPL31, OSBPL3, CD2AP, TMBIM1, CEACAM6, RPL8, ARID4B, WASF2, EMP1, USP3, PLAUR, KCMF1, GPRC5A, PARP8, RPLP1, RPL11, PGK1, UBE2B, LPGAT1, PNISR, GPCPD1, RPL37A, NAMPT,
IER3, MARCHF6, NEK7, RPS8, RPL12, HIBADH, ANLN, RPS13, LY6E, RAD21, RPS24, TOP1, RPL34, TMEM41B, RNF145, RPS25, GARS1, CNOT2, PTPRR, RPS21, DPY19L1, GOLGA4, RPS27A, RPLP0, FOXO3
